AD-89-XG11_0.01uM
Homo sapiens, Harmonizome dataset NIBR DRUG-seq U2OS MoA Box Gene Expression Profiles

Dose=0.01uM, Ethyl Beta-Carboline-3-Carboxylate, receptor blocker targeting GABRA1, GABRA2, GABRA3, GABRB3, GABRG2 (Novartis, 105078)

Link: https://pubchem.ncbi.nlm.nih.gov/compound/105078
Set type: drug perturbation
Association: gene-drug perturbation associations by differential expression of gene following drug perturbation
Measurement: gene expression by RNA-seq

Increased expression (11):
PGP PDXK APRT CISD1 PPDPF COX5B VPS28 DMKN RPL37 CDC20 THOC6
